Cell-essential genes in TOV-21G
Homo sapiens, BioGRID ORCS

KO of hit genes results in decreased growth of the ovarian clear cell carcinoma TOV-21G cell line

Cells: TOV-21G (Ovarian Cancer Cell Line)
Setup: Timecourse, 21 Days
Phenotype: cell proliferation
Library: Toronto Knockout version 3 (TKOv3) (CRISPRn, knockout, Cas9)
Format: Pool, negative selection
Genes scored: 18051
Analysis: MAGeCK-MLE
Hit criterion: Score.1 (Beta Score) <= -0.6 AND Score.2 (p-Value) <= 0.05
Study: Kawabata A (2022), PMID 35723366

Hits (1401):
SLC16A5, MROH2B, PPM1M, NKRF, ZNF595, RPL34, RPL31, RPL30, CDC45, RAN, PMVK, MRPL53, H2AC20, RPL7, RPS18, CR1L, RPL27, RPS27, CYC1, NOC3L, NGDN, TAS2R30, NDUFB10, SNRPE, BUB3,
SDE2, COX20, GTF2A1L, RPL13, PSMC3, ATP6V1A, CCDC86, DHX15, NOP58, TBCA, TRIM28, DDX46, RPL10A, CLDN6, POLR3H, TIMM22, PSMC6, FXN, PSMD4, HIGD2A, WDR44, GPX4, MED30, TRMT2A, RPL13A,
NDUFAF3, DOLK, PSMG3, ACTL6A, MRPS11, BRD2, SDHB, COA3, TRADD, MX1, MPHOSPH10, ZNF622, FLII, MMACHC, ZFP36L1, SRSF1, H2BC18, NXF1, MARS2, VPS25, YRDC, MRPS7, RBBP6, MICOS13, ADCK2,
GLE1, FTSJ3, YBEY, PCBP1, SLC25A1, CHORDC1, DAD1, NDUFB6, RRP9, TICRR, PPM1G, PTPN23, SLC2A6, PSMA4, LAS1L, MED9, SF3B3, INO80B, EGLN1, PTBP1, QRSL1, PATZ1, GPN1, TADA2B, WDR12,
NDUFB4, MOCS3, IQSEC3, MRPS26, HUS1, MRPS16, PSMA5, RANGAP1, PHF12, PSMB7, CENATAC, EIF1, IMP3, SH3BP1, EXOSC7, MRPL51, ANAPC13, ANLN, RPL12, RPL23, CDK9, TIPRL, ORC6, DNAJC9, PDCD2,
UTP3, MED7, GTF3C5, POLE3, SMG7, CDCA8, TMED10, ZRSR2, CHMP5, RHOBTB2, RPL11, CCNT1, H2AX, INCENP, COQ2, TIMMDC1, COQ8B, TLCD1, CENPN, OTUD5, NDUFS2, C19orf25, HAPSTR1, MRPL21, PAIP1,
MRPS14, PRPF8, PGBD2, NDUFA13, DDX51, LETM2, NME6, PRPF38B, CHAF1B, PPIL4, CCT2, POLD2, ZBTB11, NUDT21, LSM6, JTB, RBM42, NAA50, GAL3ST1, TBCB, TGIF1, FARS2, GCHFR, UBE2A, MED11,
ZNF207, ELP5, DCTN5, POLR2D, SNRPA1, HOXA11, NELFB, LIAS, EDNRA, HAUS3, ZDHHC7, MTRR, PKMYT1, PRDM7, NKTR, NUCLEOLIN, TSR1, EXOSC8, UQCC2, SYVN1, BORA, LETM1, ZKSCAN2, RNASEH2C, MCTP1,
PCBD2, RPS9, EIF3B, PPP4C, METTL1, RRM1, SUZ12, COPS6, HNRNPK, NDUFC1, NCKAP1, CDK4, HYOU1, NUS1, RRP7A, NKAP, ZNF574, PLAC8L1, ACTR3, RPL5, C6orf136, SLC2A10, MRPS30, MIS18A, LRR1,
LRCH4, ATP5ME, SUPT16H, RAD50, TUFM, PSMD8, CUL2, FOSL2, ENO1, SNUPN, ATP2A2, XRN1, NOLC1, NTPCR, IFRD2, ANGPTL4, NAA20, PAFAH1B1, CPM, SKIC3, COA6, DBNL, CHUK, SMARCA5, SSU72,
MAP1S, SNRNP27, KIF5B, ATP6V1B2, DNTTIP2, BRK1, LONP1, DARS2, TM2D2, YKT6, PGK1, DIABLO, SBDS, DIS3, RAD51D, RFC2, CNOT12, KDM2A, UCK2, RAD1, PDCL, HMGCS1, THOC2, ZNHIT3, TXNL4A,
ZNF217, CAMK2G, CIAO3, TRERF1, COX5A, TP53INP2, TMC6, KMT5A, ZFAND6, SFRP5, ATP5F1B, ANAPC4, SS18L2, ACTR2, UTP6, PPP1R8, POLR1A, SETD2, EFCAB7, ADAT2, EIF3F, TIMELESS, PTAR1, MAD2L1BP, PRORP,
DOT1L, CPSF1, MRPL48, MARK2, STX18, USP34, IL17F, ZBTB48, PEX12, KANSL1, ELOA, ALG1, IRX2, WAC, TSLIG1, DEXI, ISG20L2, MRPL14, ELOB, DDIT4, FAM234A, RPL7A, EIPR1, MOS, HSPA9,
FAM162A, EEF1A1, NUF2, MOGS, TRAPPC4, ALDOA, ROMO1, RPLP0, TRAPPC11, RNASEK, TFIP11, SLC6A13, RAB5IF, TEAD1, CCT6A, CLEC3B, DBF4, HMX3, OXA1L, CBR4, PIGM, CYFIP1, OGDH, GLRX3, TRAIP,
AURKAIP1, KIN, ZC3H12D, RSRC2, CWC25, POLR1E, PIH1D1, GRB2, KHNYN, WDR33, NHP2, TACO1, MRPL13, PAF1, CYB561D2, RFWD3, MYT1, ARMC9, HOXA5, PNPT1, BRD1, CLASRP, LSM2, FRAT1, CERT1,
PPP1R2, RPS2, PEX39, YPEL5, EIF2B2, WDR77, LRRC41, CCNH, FCGR1A, PLEKHG4B, EIF5B, POLR1H, MCMBP, NUP43, PDSS1, VARS2, TXLNG, EIF3G, RPP21, NOL6, H4C3, TAF5L, SNRNP200, SEMA5B, USP9X,
ADPGK, RACK1, CLDN18, SCGB1C1, NDUFA6, ARL6IP5, SMC3, SDSL, SLC19A1, SUPV3L1, MAPK15, MTREX, LIPE, VMA21, SEC62, CHD1, GMPPB, RNMT, RAB3GAP2, PPWD1, KCNB2, PXMP2, ARFRP1, GOLGA1, PRDM2,
UTP20, RPL10, THYN1, BAG4, NSMF, RMND5A, EIF3A, ABHD13, RCL1, HAUS5, GPN2, NPAT, ANAPC5, FANCA, YTHDC1, URB1, IL1RN, SACM1L, AKIRIN2, ARHGEF17, GEMIN5, RNASEH2A, C2CD4D, KCNH3, NUP133,
RAPGEFL1, TMC8, ATRX, POLR1B, FASTKD4, MIS18BP1, RRP12, MRPL38, FBXO31, THOC3, TBC1D29P, RPL3, CNGA3, GP1BB, CAMK2D, USF2, CCDC144A, NIP7, KIF2C, HSPA5, CDK1, NSMCE3, RMI1, DDX20, GALE,
CEP57, WDTC1, AVEN, PSMA2, HTATIP2, APOBEC3C, MYL6, ZSCAN9, PGM3, CENPI, RTCB, ACR, RPE, C1QBP, ST7, TAF4B, IRS1, WDR1, FANCM, MRPL42, CEACAM1, POLR2H, ERI1, RNF139, RMP24,
STARD5, ZBTB44, PPOX, DRC11, CXXC1, IL2RB, CENPP, POLRMT, ZNF593, IER3, TBC1D8B, NAT10, GRM4, COX17, UQCC1, CACYBP, CCDC121, C22orf39, RSL1D1, CDIPT, ABCE1, BLOC1S2, LTB4R2, PTPA, MTHFD1,
URB2, VPS18, BPTF, CDC37, PARD6A, NELFA, FEN1, RINT1, GTF2E2, SDHA, NCAPH2, PSMG1, SEH1L, C1QTNF5, NAT8, ARL4C, PPP1R12A, DDX52, YJEFN3, FBXO17, DUT, NDUFV1-DT, RPL18A, TBC1D7, COX7A2,
ZNF211, LSM3, AVPR2, SMU1, CNPY2, MYG1, HSD17B1, DPM2, NARS1, NLE1, NDUFS3, RAD54L, PRMT2, SUDS3, CTDNEP1, HMOX1, UTP11, WNT5A, RAB11A, TIRAP, GABPB2, CDH13, GOT1, EXOSC5, PIK3C3,
MCM4, RNF103, SCAF4, SNW1, ALYREF, PYGL, NUDT7, UBA3, GPR62, DNAJB1, AATF, PSMB4, ZFAND1, RSKR, IST1, RFX7, PDPK1, CCDC25, FAU, GLTP, NPHP3, RNF8, HBZ, SF3A2, EIF3J,
SMC4, GTF3C6, PSMB2, OR4S2, POP5, DUSP11, NDUFAF8, MRPL24, BICDL2, SAP30BP, CCAR1, WDR43, BDH2, TACC3, COX8A, BNIP3, COPB2, COX4I1, PTPMT1, CEP250, TIMM10, RTL1, ACY3, PRRC1, MRPS23,
SLC29A2, CDKN2AIP, TMED2, SYNPO2, ALCAM, THNSL1, SLC25A3, SERPINH1, KANSL3, PRPF40A, RPF1, RRS1, ZBTB3, NUDC, DDX49, CLU, BCL2L13, FBL, NACC1, CS, GFPT1, MSH2, MTHFS, KARS1, CDC42,
MTIF2, TMEM53, FOXO1, CENPQ, LUC7L3, PNRC2, ETF1, MCM2, SNAPC4, SCYL2, HEATR1, ADCYAP1, POLR2L, KTI12, SEC16A, TRMT1, RNF145, C4orf46, HSDL1, TSFM, VMP1, CCR3, UAP1L1, MTG2, ANKMY1,
LRPPRC, RBCK1, NEMP1, DR1, RPS3, OSGEP, SGTA, PSMD12, OGG1, DENND2D, KIF20A, NPY5R, VPS29, POLG2, VTI1B, TMEM278, SRP14, RBM48, COMT, TAF7, ANKRD50, WWTR1, TFAP2A, MAK16, STRAP,
NPHS1, DDX24, POM121L2, EIF2B3, MRPL45, DLG5, JPT2, GABPA, NOP9, TOMM34, GNB1L, TYSND1, PIGS, SLC39A3, CDK7, TSG101, CFAP410, PTCD2, ERCC5, NOL3, CHERP, FOXA3, CDC27, CIP2A, SOD2,
RB1CC1, BAIAP2L2, ADSL, LRRC75A, H1-2, RPAP1, HAGHL, DIDO1, TLX1, SDAD1, RBX1, LTO1, ELP4, KPNB1, TEX56P, NXT1, ZNF76, RPL36, DMTF1, PVRIG, CUL3, RABAC1, WDR76, RBM11, ZC3H6,
ADRA1D, ZSWIM8, PPP2R3C, CDH16, MTRF1, LDB1, TAGLN, IFNAR1, UNC45A, CHCHD1, RALYL, LTN1, EPHA1, RABGGTB, RNGTT, HELB, CNP, RGS17, LSR, SLC39A7, PRPSAP1, TENT5B, CD55, DKKL1, MXRA7,
TK1, PET117, SEM1, MRPL39, ZPBP2, FSIP1, USE1, SLC10A6, KLHL42, RPA3+AC0-AS1, PAQR3, CPSF6, KAT8, KCNC1, MRPS6, DDX59, DNAJC6, DARS1, GRPEL1, POLE2, WASF2, CLYBL, CTU2, PIGL, GMFG,
YEATS2, NUDT5, SKIC8, XKR8, SKA3, CYP2E1, GOLGA5, UQCRH, RXYLT1, PELO, CMTM3, POLR3A, DLX3, CNTRL, MZT2B, WNT5B, HAUS8, BRCA1, PACC1, TMEM80, TRMT112, TGFBR3L, TPT1, UBL5, RUBCN,
MDM4, ODF2, RABEP2, ARID2, NDUFA11, HDAC7, UBTF, NUDT4, PTPDC1, C4orf50, POLD3, MRPL34, MORN1, UBA5, PWP2, MECR, HMGCR, OGT, METTL23, CATSPER4, CASC3, HSF2, ATXN1L, CCDC92, HSPA8,
INO80D, COX6B2, MRPL27, DDX3X, VHL, SRBD1, WDR7, C1QL4, AMBRA1, RPGRIP1, TRRAP, XAB2, H4C13, RNF31, GCSH, DIAPH3, PTP4A2, OGA, GLRX5, POU2F1, TSC1, TGFBR2, LIG4, CENPM, RGS1,
COX5B, NHERF2, PTP4A1, CDK12, SLC35A4, ANK1, ANKLE2, COQ3, IL3, RPL18, HNRNPA0, SPAG4, NIPSNAP2, DIPK1A, VARS1, PERP, ANTKMT, POT1, GABBR2, TAF6, E2F4, TUBG1, NAB2, HEMK1, ALKBH1,
IKBKG, GARIN1A, MTX1, SAP130, DHTKD1, UGDH, HS6ST1, BCL2L10, DNA2, PFDN6, GPS1, USP42, CATSPER1, SH3GLB2, PPP1R11, BCL2L12, MRPS24, PDS5A, SEC11C, ATRIP, FGL2, PDCD5, HINT3, TEAD3, ANKRD49,
RIOK3, SLC7A14, C3orf38, RSAD1, GATC, LZTS2, CDC20, FBXO25, DMPK, LRRC15, RTF1, CRIP3, ALS2CL, PITPNB, USP7, PTGES2, GSTO1, SBNO1, QRICH1, PROC, ANKLE1, CLCN3, NUP54, TENT5A, RAD54B,
PSMF1, ATP5PO, RPUSD2, GNL1, NSD2, ATP8B1, CRCP, ABHD1, RAP1GAP2, MED18, WDR82, TEN1, PPM1E, TEDC1, GBX1, PDCD11, ARL3, FSD1, MTX3, DCAF5, PNPLA4, PES1, MCM5, C12orf76, BCOR,
UVSSA, TRUB2, COP1, SKI, ACVRL1, CCDC88B, HNRNPR, SPACA3, OSBPL5, KIF18A, TGOLN2, FAF2, PUF60, ZNF335, CCNA2, SERPINB10, C6orf47, NUP160, MCM3AP, RHOT2, ARID4A, MYO19, EIF2B4, HADHA, WDR70,
PRDX2, KIF14, MYH6, TAF1D, PGRMC1, MRPL33, HSPA14, IL16, MTFR1L, SLC27A6, NCAPG, RPL38, OR13C4, JOSD1, EGFL8, SIGLEC10, PLA2G4E, COPS4, ELP1, NOA1, PGLS, TBC1D22B, TUBGCP3, QARS1, NOC4L,
ELP2, SGCG, PXN, NOL12, PPFIA3, VPS9D1, KNTC1, OSGEPL1, ATG4C, SLITRK5, ECD, TFPI, PGRMC2, PROM1, LSM12, RIC1, ABT1, CDK6, XTBD1, GTPBP10, AMN, FAXDC2, FASTKD1, GSPT1, PPP1R3B,
UQCRC2, MIDEAS, TLCD3B, EIF4E2, ZNF3, MTF1, KRTAP5+AC0-1, SKA2, VPS54, NMT1, NONO, XPOT, CHRDL2, COXFA4L2, TMEM230, NLN, HTRA4, TUBB6, NASP, RAB7A, SMC1A, CCT4, C10orf71, RPS13, PSMC5,
SH3GL1, MDGA2, SLC9D1, WDR46, TBC1D12, TOP3A, ZNFX1, NEK11, TCP1, PLA2G12A, ARMC3, CIMAP1B, DPM1, TNS2, CAPN10, SUPT7L, CNOT4, RAB26, APEX2, EIF5AL1, ZZEF1, TUBB, SPRED1, MON1A, ZC3H7A,
NAMPT, IGFBP1, VTI1A, TOR3A, TMPRSS11B, TPPP, FKBP3, CHN2, MED21, EBNA1BP2, SLC39A10, MEMO1, GINS1, H1-6, COX6B1, DHDDS, NACAD, DDX5, VTCN1, MED14, DERL2, DLD, ITGAV, NDUFAF1, LETMD1,
GTF3C1, OGFOD2, RUVBL2, IL17C, DNAH1, CALML5, TDP2, KCNJ9, SAE1, TPRG1L, CFAP418, RNASEH1, SCO2, GRIP1, DKC1, USPL1, STAM2, GIT1, RMI2, DRD1, KMT5B, STKLD1, PFDN2, RPRD1B, EIF1AX,
IL17A, GET1, CNPY4, EXOC1, ARL6IP6, SMARCB1, PSAT1, ZMYND15, RBBP5, NSUN4, CDH7, RRM2, TELO2, CARTPT, ZNF276, UBE2S, GEMIN8, CNOT3, TIMM13, GLI3, CARM1, MRPL15, DESI1, FGFBP3, ZFYVE28,
INTS2, DHPS, JUNB, IPO13, PSMB3, TAF8, NDC1, RBM27, NCALD, HM13, SDC4, CHAF1A, MAPK13, OR4K2, GLB1L3, KRTAP17+AC0-1, RPL27A, RNF4, SMAD1, UBE2G2, STEEP1, SLC2A8, STRADA, COA7, DDX21,
COX7C, RBM17, ZNF830, PCGF5, LRRC27, RACGAP1, CASD1, MIEF1, CCDC17, KMT2A, HIRA, DDRGK1, PEBP1, MORC2, EMC6, IP6K3, URM1, KDM6A, POMP, KIF11, USP47, AC016722.1, UFSP2, RAB11FIP4, OSBPL9,
BAIAP2L1, UBASH3B, ENOPH1, SIRT6, BBS5, TMEM35A, CAPRIN2, XPR1, EP300, PRKD2, CDV3, ECSIT, FBXL18, PANK3, NDUFA2, ANKRD9, TOE1, EEF1A2, CALHM6, TCN2, FANCD2, TSSC4, RND2, CD7, SLC75A1,
TSEN34, GINS2, SHKBP1, EPS15L1, ADM5, AMDHD2, FZD8, ARF5, CDC6, ABHD10, CHKB, OS9, HSPH1, BRMS1, CYGB, ARID5B, TTC14, SPAG5, SLC2A1, HOXC12, MS4A10, SAMD1, RABGGTA, ZNF629, OR4A47,
SEPSECS, MRPL50, CCDC88C, NDUFB2, PALM, SLC25A37, LAYN, SLC7A11, WHR1, ITGA9, IRF2BP1, HACL1, MRPL18, FGFR1OP2, KLHL29, ATP6V1F, RIN2, BZW1, CCDC12, SLC27A1, P2RX6, NR2C2AP, HARS2, ZBTB1, ZNF823,
VAT1, GARS1, C5orf47, TERF2, SON, SPARCL1, RAD51B, ZNHIT1, MRPL40, HAUS6, RABGAP1, COQ4, TCP10L, ITGB8, STING1, SIPA1L2, CALR3, GTPBP8, RNF40, SLC10A4, HENMT1, TMX2, CIMIP4, RTEL1, MBTD1,
TPSG1, SKP2, RFX8, ABCA3, C2orf66, PERM1, MRM1, MLX, ARPC2, ILF2, C22orf46P, GRIN3A, AIFM1, ELAC2, TMEM134, KALRN, MED12, OGFR, PKM, FNBP1, GPRC5B, APOLD1, GKN1, PSMA3, SLC12A2,
NUP93, CLIC2, YARS1, COPA, LGI1, EWSR1, MICALL1, ALKBH2, MFN2, TSC2, SLC39A9, RFT1, PRDX5, RTL5, PET100, RBM39, ZNF638, HGSNAT, CIAO2B, MSH5, THAP7, SPC24, ZNF34, RHBDF2, LIPT1,
H2AC8, SFR1, ADNP2, SMCHD1, ZSCAN25, OR1I1, LRP6, MAP3K1, AHRR, ARPC3, GPR55, TMEM240, SFSWAP, GNB1, CDC42BPA, PHC1, CPSF7, MPP3, RPLP2, GAMT, RELA, CCDC43, CD83, RBBP7, NOB1,
SPATA9
